Organism: Homo sapiens
Source: Harmonizome dataset LINCS L1000 CMAP Signatures of Differentially Expressed Genes for Small Molecules
Set type: small molecule perturbation
Association: gene-small molecule associations by differential expression of gene following small molecule perturbation
Measurement: gene expression by L1000 assay

Increased expression (35):
- RGCC (regulator of cell cycle)
- ZNF395 (zinc finger protein 395)
- GNA15 (G protein subunit alpha 15)
- PDCD4 (programmed cell death 4)
- ITGA6 (integrin subunit alpha 6)
- AKR1C1 (aldo-keto reductase family 1 member C1)
- 1060P11.3
- CD24 (CD24 molecule)
- NIBAN1 (niban apoptosis regulator 1)
- CPE (carboxypeptidase E)
- PLA2G2A (phospholipase A2 group IIA)
- DKK3 (dickkopf Wnt signaling pathway inhibitor 3)
- HEBP2 (heme binding protein 2)
- DDIT4 (DNA damage inducible transcript 4)
- PROS1 (protein S)
- SYT1 (synaptotagmin 1)
- ACKR3 (atypical chemokine receptor 3)
- KLF6 (KLF transcription factor 6)
- IGFBP5 (insulin like growth factor binding protein 5)
- G0S2 (G0/G1 switch 2)
- CYP1A1 (cytochrome P450 family 1 subfamily A member 1)
- LYZ (lysozyme)
- SCG5 (secretogranin V)
- PDE9A (phosphodiesterase 9A)
- CNN3 (calponin 3)
- DUSP1 (dual specificity phosphatase 1)
- ATF3 (activating transcription factor 3)
- CD3D (CD3 delta subunit of T-cell receptor complex)
- HERPUD1 (homocysteine inducible ER protein with ubiquitin like domain 1)
- CCND2 (cyclin D2)
- ABCG1 (ATP binding cassette subfamily G member 1)
- CALD1 (caldesmon 1)
- MTSS1 (MTSS I-BAR domain containing 1)
- NEAT1 (nuclear paraspeckle assembly transcript 1)
- MAPKAPK5 (MAPK activated protein kinase 5)

Decreased expression (38):
- CLDN10 (claudin 10)
- KPNA2 (karyopherin subunit alpha 2)
- PLEKHM1 (pleckstrin homology and RUN domain containing M1)
- PLAC8 (placenta associated 8)
- TFAP2C (transcription factor AP-2 gamma)
- GALNT3 (polypeptide N-acetylgalactosaminyltransferase 3)
- CDC42EP4 (CDC42 effector protein 4)
- CLINT1 (clathrin interactor 1)
- PCDH9 (protocadherin 9)
- KRT7 (keratin 7)
- IRS2 (insulin receptor substrate 2)
- DCN (decorin)
- JPT1 (Jupiter microtubule associated homolog 1)
- XYLT1 (xylosyltransferase 1)
- NPY1R (neuropeptide Y receptor Y1)
- LAMC1 (laminin subunit gamma 1)
- ATP6V0E1 (ATPase H+ transporting V0 subunit e1)
- ETNK1 (ethanolamine kinase 1)
- CCNF (cyclin F)
- SOX11 (SRY-box transcription factor 11)
- PLSCR4 (phospholipid scramblase 4)
- SRPX (sushi repeat containing protein X-linked)
- NOTCH2 (notch receptor 2)
- SLC1A1 (solute carrier family 1 member 1)
- CDC20 (cell division cycle 20)
- KCNK1 (potassium two pore domain channel subfamily K member 1)
- KYNU (kynureninase)
- NACC2 (NACC family member 2)
- NUP85 (nucleoporin 85)
- MRPS2 (mitochondrial ribosomal protein S2)
- GPRC5A (G protein-coupled receptor class C group 5 member A)
- C2CD5 (C2 calcium dependent domain containing 5)
- SNX10 (sorting nexin 10)
- CXCL12 (C-X-C motif chemokine ligand 12)
- ARNT2 (aryl hydrocarbon receptor nuclear translocator 2)
- KLF10 (KLF transcription factor 10)
- TBC1D31 (TBC1 domain family member 31)
- TBX2 (T-box transcription factor 2)

Gene set: BRD-K65983740_-666_MCF7_6.0_h_10.0_um
